Organism: Mus musculus
Source: Enrichr library RNAseq Automatic GEO Signatures Mouse
Set type: genes differentially expressed between conditions of a GEO RNA-seq study

Up-regulated or higher (250):
Rab3c, Crybg3, Zfp57, Mfap5, Stbd1, Clgn, Mageb4, Krt8, Gm15421, Acat2, Gm8778, Camk2n1, Galnt12, Gm12201, Sbk2, BC021767, Nrg4, Abcc3, Emilin2, Gm12663, Slc66a3, Hnf1b, Otof, Lrrcc1, Kifc5b,
Ift81, Ebf4, Ddhd2, Zfp941, Dmpk, Gsdme, Sugp2, Tpm4, Ccdc3, Rfxank, Rbm11, Npw, Orc6, Tuba8, Homer3, Gm8826, Gabra3, Vipr2, Cd209c, Rpl36a, Ap1m1, Fam204a, Gm12919, D8Ertd738e, Rtbdn,
Dynlt1b, Ppm1n, Krt18, mt-Co2, 2610524H06Rik, Ezr, Macc1, Atp6v0c-ps2, Ccna1, Bglap3, Scn1b, Cherp, Tagap, Spopl, Wfdc2, Rnase6, Gm7357, Rxfp1, Mri1, Upf1, Gm3555, 1700084J12Rik, Tmod4, Pou6f1, Gm14542,
Eeig2, Ccnd3-ps, Gm15645, Prkcd, Gm11222, Hoxb3, Pbx4, RP23-179K7.3, Emx2, Lpl, Zfp866, Gm6047, Lsm8, Aimp1, BC035947, Igfbp2, Rps27, Efcab9, Tfcp2l1, Bst2, Rps2-ps10, Trim25, Rpl39l, Rps14, Nxph1,
Xlr5c, Snrpf, Unc93a2, Rnf150, Rps7-ps3, Inpp4b, Hoxb4, Scg5, Serpini1, Tmed6, Srsf3-ps, Rpl13a, Gm14292, Lta4h, Tdo2, Gm8495, Gpi-ps, RP24-77E13.4, Tmem181c-ps, Fcgbp, Eddm3b, Akt2-ps, Gm10275, Ttll2, Man2b1,
Gm9726, Zik1, Sh3pxd2b, Rps15a, Agtr2, Gm11331, Hmcn2, Cdca7l, Ntrk3, Pou5f1, Fhdc1, Rasgef1c, Ankle1, Cst9, Rps24, Acp5, Capza1-ps1, Psd4, Zwilch, Gm5900, Rpl10a, Rnps1-ps, Selenbp2, Sft2d1rt, L1cam,
Hoxb7, Sytl3, Igsf23, Stx19, Gm12099, Acot9, Phyhd1, Gm10654, Crxos, Or2y7, Gm5819, Krt7, Zfp983, Gm4332, Lrmda, Thg1l, H2-Q2, Tsacc, Rpl26, H2-T7, Slc44a4, Uqcrh, Gm15264, Gm8146, Gm20768,
Ak6, Snhg11, Snrpb2, Lekr1, Gm15442, Erdr1x, Rpl10a-ps1, Marco, Sycp1-ps1, Gm13394, Lpgat1, P2ry1, Snx5, Ak9, Scnn1a, Prdx1, Tmem181b-ps, Cbx3, Hoxb6, Stap2, Hoxa2, Zfp791, Gm7278, Ctag2l2, Rpl12,
Rspo3, Eif3s6-ps4, mt-Atp6, Grhl2, Zfp869, Pianp, Lpar2, Dach1, Trim6, Wdr72, Ryr3, St6galnac2, RP24-229E19.1, Gprc5c, Rflnb, Etaa1, Bmpr1b, Folh1, Plekhd1, Tchh, C6, Lamc2, mt-Co3, Gm7293, Gm6368,
Cfi, Gm7993, Il13ra1, Smim7, Zfp264, Ndufb7, Zfp709, Tmem94, Fmn1, C4b, Mageb2, Rps20, Spns2, Eif3s6-ps2, Gm10420, Mal2, Gabre, Catsperg2, Zfp14, 1700001O22Rik, Hltf, Hebp1, Rpl34-ps1, Slc39a8, Hoxb2

Down-regulated or lower (250):
Atp6v0c, Rab3d, Gm14400, Zfp868, Zfp966, Clcn7, Scnm1, Tshz2, B3galnt1, Gm12671, Tiam1, Mlec, Bicral, Slc2a2, Map4, Gm18748, Tmem100, Bod1, Atp8b2, Trim32, Gm14324, Sspn, Hivep1, Tiam2, Kif6,
Zfpm1, Gsta2, Efnb1, Casp6, Mrps12, Hexa, Tgif2-ps2, Kat6b, Adgra3, Qpctl, Pkn1, Stom, Golim4, Unc13a, Gm5859, Zdhhc14, Tmem230, Zfp109, Plekho2, Nfe2l1, Ubl3, Haus5, Gm18180, Gpatch1, Zfp968,
Zfp213, Mapk3, Shisa7, Amhr2, Sirt2, Tox4, Lysmd1, Ptger1, Ryr1, Trappc9, Gapdh, Ide, Sobp, Rgs22, Rnf144b, Gm7416, Ppp1r12c, Rgmb, Caskin1, Ndufa12-ps, Mks1, Gm14410, Gm5315, Thbd, Pla2g7,
Gm2163, Prmt5, Adcy9, Stra6, Pla2g12a, Adora1, Gm6548, Gm13302, Ncs1, Lamc3, Glt1d1, Eme2, D3Ertd751e, Rps9, Capza1, Tapbp, Cbln2, Foxq1, Msl1, P4ha1, Rimbp2, Olfml2b, Tceanc2, Psmb5, Aff2,
Lxn, Mgarp, Slc39a6, Gm17081, Il9r, Prcd, Gm12057, Gm8675, Ppm1e, Gm7785, Calhm2, Fbxw11, Gm4631, Mme, Ppp1r18, Slc38a5, Nme2, Serpina5, Snx13, Tgm2, Ap4b1, Fbxo17, Dtx1, Npr3, Zfhx4,
Cramp1, Zfp40, Isoc2b, Abca17, Bdh2, Kpna2, Pcyt1a, Osgep, Ccdc194, Dctn1, Oscar, Mlxip, Dynlt1a, Tmem260, Tenm4, Nnat, Daxx, Mgat4b, Prph2, Klhl25, Gm7809, Rp9, Gm15784, Acsbg1, Ndufa8,
Lair1, Pitpnm2, Slc8a2, Celf3, Tcte2, Brpf3, Rdh13, Pkm, Mrps23, Arpc3, Fzd5, Gm14391, Sbsn, Lnx1, Traf1, Spred3, Add3, Gamt, Olfml3, Rsph3b, Fbxo27, Cfap54, Zfp111, Pacc1, Pctp,
Atp5mc1, Pacs2, Gm10600, Cyp26b1, Gm14403, Trpc3, Unc13b, Adnp, Rarres1, Fzd10, Mug1, Gm14421, Zfp872, Ints7, Zfp697, Myo10, 2310022B05Rik, A530084C06RIK, Znfx1, Ucp2, Ift140, Gm15703, Mtch1, Ywhag, Ctnnd1,
Ppp1r3e, Hapln2, 1500009L16Rik, Gm10359, Sympk, Mmp14, Lgi4, Lbp, Gm14325, Psmd9, Mccc1, Tmem205, Gm13301, Zfp970, Dad1, Cltb, Gart, Marchf2, Niban3, Wnt2b, Gm7336, Sptb, Trim14, Slc25a42, Tbc1d13,
Mthfd1, Ren1, Ebp, Nacc2, Ublcp1, Klf12, Glg1, Ubc, Col17a1, H2-T24, Gm3883, Usp44, Rims4, Gemin7, Hsp90ab1, Ddhd1, Samd4, Map1b, Psg16, Pcdhgb1, Ccl21d, Agpat4, Tmem229b, Maged1, Galnt10

Set: Facilitates Quantitative Fxralpha Testicular GSE84945 1
Study: GSE84945
